Gene set: Genes Up-Regulated In Neuro2a Htt72Q-ni Vs Htt25Q-ni PMID28743452
Species: Homo sapiens
Database: Enrichr library HDSigDB Human 2021
Study: PMID:28743452
Set type: gene signatures collected for Huntington's disease research
Resource: https://www.hdinhd.org/

Genes (821):
AAMP, AARS1, ABCC1, ABHD18, ABLIM3, ACE, ACHE, ACOT1, ACOT11, ACOT2, ADGRD1, ADGRG1, ADM, ADM2, ADORA2A, ADSS1, AFAP1L1, AGAP1, AGL, AGPAT4, AGTRAP, AK4, AK4P3, AKAP3, AKNA,
AKR1A1, AKR1B10, AKR1B15, AKT1S1, ALDH1L2, ALDH2, ALDOA, ALDOC, ALKBH5, ALKBH6, AMHR2, AMOTL1, AMOTL2, AMPD3, AMZ2, ANKRD37, ANTXR2, ANXA2, ANXA2P2, ANXA4, ANXA5, ANXA6, APBA3, APLP1, APP,
AQP3, ARFGAP3, ARHGAP22, ARHGDIA, ARHGDIB, ARHGEF10L, ARHGEF11, ARHGEF2, ARID5B, ARL13B, ARL4D, ARMH4, ASCC2, ASS1, ATF3, ATF4, ATF6, ATG101, ATG13, ATG9A, ATP5F1D, ATP6V0C, ATP6V1B2, ATP6V1F, ATP6V1G1,
AVIL, AVPI1, AZIN2, BAHCC1, BBC3, BCAR1, BCKDHA, BEX1, BEX2, BEX3, BHLHE40, BHLHE41, BLVRB, BMP2K, BNIP3, BNIP3L, BRD4, BRI3, BSDC1, BSG, BTG1, BTG2, C3, CA12, CA6,
CACNB1, CACNG3, CALCOCO1, CALD1, CALY, CAPN2, CARD19, CARHSP1, CAT, CAVIN1, CAVIN3, CCDC184, CCN1, CCND3, CCNG2, CCNI, CCRL2, CD40, CD47, CD63, CD74, CD81, CD82, CDA, CDC42EP1,
CDKN1A, CDKN2A, CDSN, CEBPB, CEP170B, CERCAM, CERK, CFAP36, CHCHD10, CHCHD6, CHD2, CIART, CISH, CLDN23, CLIC1, CLN6, CLU, CMIP, CNPPD1, COL16A1, COTL1, COX4I2, COX6A2, COX7A1, COX7A2L,
COXFA4L2, CPEB4, CREB3L2, CREBRF, CRY2, CRYZ, CSRP1, CST3, CSTB, CTNNA1, CTSA, CTSB, CTSD, CTSZ, CXCL1, CXCL10, CXCL2, CXCL3, CYB5R1, CYB5R3, CYFIP2, CYSTM1, DAAM1, DAG1, DBNDD1,
DDAH2, DDIT3, DDIT4, DDR1, DDRGK1, DEPTOR, DGAT2, DHRS7, DIRAS1, DLG4, DMTN, DNAJB12, DNAJC16, DNAJC5, DPYSL3, DUSP1, DUSP10, DUSP4, DUSP5, DUSP8, DYRK1B, DYSF, EAF1, ECI2, EEF2,
EFCC1, EGLN1, EGLN3, EGR2, EIF3H, EIF4B, EIF4EBP1, ELFN1, EML2, EMP3, ENO1, ENO2, ENPP5, ENTPD3, EPHX1, EPM2A, EPS8L2, ERBB3, ERF, ERO1A, ETNK2, ETV5, EVI5L, FA2H, FABP3,
FADS3, FAIM2, FAM114A2, FAM162A, FAM219A, FAM50A, FAM53C, FAU, FBLIM1, FBLN2, FBXO25, FCGRT, FDFT1, FETUB, FEZ2, FLCN, FLNB, FLNC, FLOT1, FOS, FOSB, FOSL2, FOXO3, FSTL3, FTH1,
FTL, GAA, GABARAP, GABARAPL1, GABARAPL3, GADD45A, GADD45G, GALK1, GALM, GALNT15, GAPDH, GDF15, GEM, GHITM, GM2A, GNA12, GNA15, GNAZ, GNS, GOT1, GPI, GPR137B, GPR146, GPX4, GRHL2,
GRHPR, GRINA, GRN, GSN, GSS, GSTM1, GSTM2, GSTM5, GSTP1, GTPBP2, GUCA1A, GUCA1ANB-GUCA1A, GYS1, H2AC18, H2AC19, H2BC5, HACL1, HBP1, HCFC1R1, HCN1, HDAC4, HDAC5, HERPUD1, HEXA, HEXB,
HGS, HID1, HIGD1A, HIGD2A, HIGD2B, HILPDA, HK1, HK2, HLX, HMOX1, HPCAL1, HPSE, HS1BP3, HVCN1, IER3, IER5L, IFNAR2, IGF2BP2, IGFBP2, IGFBP4, IGFBP6, IGSF23, IL10RB, IL4R, IL6ST,
INSIG2, IQCB1, IQSEC1, IQSEC2, ISG20, ITGA3, ITM2C, JMJD6, JPH3, JUN, JUND, JUP, KBTBD11, KCNAB2, KDELR3, KDM3A, KDM4A, KDM4B, KDM5B, KDM6B, KDM7A, KHNYN, KIF21B, KIF3A, KLC4,
KLF3, KLF5, KLF6, KLHL24, KMT2E, KSR1, LAMA4, LAMP1, LCOR, LDHA, LDLRAP1, LEPROTL1, LGALS1, LGALS3, LGALS8, LGI1, LIF, LITAF, LIX1L, LONP1, LOXL2, LPIN1, LRP2BP, LRP5, LRRC41,
LSP1, MAF1, MAFF, MAGED1, MAMDC2, MAML1, MAML2, MANBAL, MAP1LC3A, MAP1LC3B, MAP1LC3B2, MAP2K1, MAP3K1, MAP3K14, MAP6D1, MAPK3, MAPRE3, MARCHF9, MASP1, MCAM, MCRIP1, MCUB, MEA1, MEAK7, MED15,
MEF2D, MEGF10, MFGE8, MGARP, MIB2, MICAL2, MIF, MKRN1, MKRN4P, MMP11, MMP19, MN1, MNT, MOGAT2, MPP2, MR1, MRGPRF, MRI1, MRPL24, MSN, MT1X, MT2A, MTHFD1L, MTLN, MVP,
MXD1, MXD4, MXI1, MXRA8, MYADM, MYH7B, MYH9, NAGA, NAGLU, NAMPT, NARF, NAT9, NATD1, NBR1, NCOA3, NDEL1, NDRG1, NDRG2, NDRG4, NDUFV3, NECTIN2, NECTIN4, NEO1, NEU1, NFE2L1,
NFE2L2, NFKB2, NFKBIA, NIBAN1, NIBAN2, NIPAL3, NOP53, NOTCH3, NPC1, NPC2, NR1D1, NR4A1, NUB1, NUDT18, NUMBL, NUPR1, NXF2, NXF2B, NXPH4, ODAD4, OSBPL2, OSBPL9, OSER1, OSGIN1, OTUD3,
P4HA1, P4HA2, P4HB, PADI3, PAFAH1B3, PALM, PAPSS1, PAQR3, PARD6A, PDCD4, PDGFRB, PDK1, PDLIM2, PDXK, PDXP, PDZK1IP1, PECAM1, PEF1, PER1, PFKL, PFKP, PGAM1, PGAM4, PGK1, PGM1,
PHGDH, PHLDA1, PIK3IP1, PIM1, PIM3, PINK1, PKM, PKP2, PLA2G12A, PLA2G2E, PLAT, PLBD2, PLCD3, PLD3, PLEKHA2, PLIN2, PLIN3, PLK3, PLOD2, PLTP, PMM1, PNRC1, POLI, POMC, POR,
POU6F2, PPARD, PPARG, PPME1, PPP1R13L, PPP1R15A, PPP1R3B, PPP2R1A, PRDM10, PRDM8, PRELID1, PRELID2, PRKAR1A, PRKCD, PRKCI, PRKCZ, PRKG2, PRMT2, PRND, PRNP, PROCR, PRPH, PRR13, PRR9, PSAP,
PTCH1, PTGES, PTGR1, PTGS1, PTPN23, PTPRT, PTTG1IP, PVR, PVT1, PXN, PYGL, RAB11FIP5, RAB22A, RAB27A, RAB31, RAB7A, RABAC1, RACK1, RAP1B, RAP1BL, RARG, RASA4, RASA4B, RASSF1, RBMS2,
RBP4, RBPJ, RCN3, REEP6, RGS4, RHBDD1, RHBDF2, RHOBTB1, RHOC, RHOQ, RHOV, RIT1, RND1, RNF114, RNF126, RNF157, RNF181, RNF19A, RNH1, ROPN1L, RORC, RPH3AL, RPL10A, RPL12, RPL13A,
RPL17, RPL18, RPL18A, RPL19, RPL28, RPL3, RPL36, RPLP0, RPLP0P6, RPS12, RPS14, RPS15, RPS18, RPS19, RPS3, RPSA, RPSA2, RRAS, RSBN1, RSPH9, RUBCN, RUNX2, RUNX3, RUVBL2, S100A11,
SAMTOR, SARAF, SARS1, SAT1, SCARB2, SCG2, SCPEP1, SDC3, SELENBP1, SELENOW, SEMA4G, SEMA6B, SEPTIN5, SEPTIN8, SERINC2, SERINC3, SERPINE1, SERTAD1, SESN2, SGPL1, SH2B3, SH2D3C, SH3BGRL3, SIL1, SIRT2,
SLC15A4, SLC16A3, SLC1A7, SLC23A2, SLC2A1, SLC2A14, SLC2A3, SLC37A4, SLC38A7, SLC39A3, SLC3A2, SLC41A2, SLC44A1, SLC47A1, SLC47A2, SLC6A9, SLC7A11, SLC8B1, SLIT1, SLU7, SNCB, SNCG, SNHG15, SNHG7, SNX3,
SOAT1, SORBS3, SPARC, SPG21, SPIDR, SPRED2, SPRYD3, SPTB, SQSTM1, SRXN1, SSH1, ST3GAL1, STAC2, STAM, STARD4, STARD5, STAT3, STBD1, STK24, STK32C, STK40, STMN4, STMP1, STOM, STRA6,
STRN, STX11, STX7, SYBU, SYF2, SYN1, SYNE1, SYNGR1, SYNJ2, TADA3, TAF15, TAGLN2, TANC1, TBC1D20, TBC1D9B, TBCK, TBL2, TBX1, TCN2, TCP11L2, TENM4, TET2, TEX264, TFE3, TH,
THRA, TINAGL1, TIPARP, TLCD3A, TMEM176A, TMEM192, TMEM198, TMEM231, TMEM43, TMEM53, TMEM63A, TMEM86A, TMEM8B, TMOD1, TNFAIP2, TNFAIP3, TNFRSF12A, TNIP1, TOM1, TP53INP1, TPI1, TPPP3, TPT1, TPT1P8, TRAPPC6A,
TRIB3, TRIM16, TRIM16L, TRIM32, TRIM66, TRIOBP, TSC22D1, TSPYL1, TSPYL6, TTC12, TUBB2A, TUBB2B, TUBB6, TUBG1, TUBG2, TUSC3, UAP1L1, UBA52, UBALD1, UBALD2, UBAP1, UBB, UBC, UBE2G2, UBE2H,
UFL1, ULK1, UNC119, UNC5B, USF2, USP22, USP30, VAT1, VEGFA, VEGFC, VGF, VHL, VMA22, VPS11, VPS18, VWA1, WARS1, WASF2, WASH2P, WASH3P, WASH4P, WASH6P, WASHC1, WBP2, WDR54,
WDTC1, WFS1, WIPI1, WSB2, WWTR1, XPNPEP1, YIF1B, YPEL2, YPEL3, YPEL5, YWHAG, ZBTB7B, ZFAND2A, ZFAND3, ZFAS1, ZNF394, ZNF395, ZNF703, ZNF777, ZSWIM4, ZYX
